# Jcad Kiaa1462 Disease-Associated Product GSE102498 1

Organism: Homo sapiens
Source: Enrichr library RNAseq Automatic GEO Signatures Human
Set type: genes differentially expressed between conditions of a GEO RNA-seq study

Up-regulated or higher (250):
RBM24, MAMDC2, CCN1, UROS, VCAN, PDCD4, GUCD1, UACA, RGCC, DYNC1LI2, RESF1, ABCC3, NOX4, LIFR, JCAD, UBP1, TLR4, CPD, SERPINE1, MRC2, CD109, DCPH1, CTDSP2, DNAJB4, DEPP1,
LDB2, XPC, NRARP, RASSF2, TNFSF18, PKP4, CEMIP2, CPNE1, EFNB2, ARHGAP29, PPIP5K2, ARHGAP18, SELENOM, PXDN, ERF, TRIM47, SWAP70, PIM3, AFAP1L1, CREB3L2, ELK3, TM4SF18, USP46, SHLD2, CUBN,
ITGA4, MYH10, SORBS2, UBE2V1, APOL1, FADS2, ATP8B2, MARCKSL1, PRAG1, SPTBN1, GALNT1, MMRN1, ADGRF5, DLL4, GALNT7, CNOT6, SPART, CALCRL, ARHGAP35, YPEL2, CADM3, POSTN, FNBP1L, TGOLN2, PRKCH,
EIF4G3, MAVS, UBE4A, GRSF1, KIRREL1, EFEMP2, ARHGAP24, THBS1, APLP2, MDK, RGS3, EFNA1, COLEC12, EFCAB14, NEDD9, SUMF1, GRPEL2, CCN2, CHMP5, VWF, CLDN11, ST8SIA4, PCDH1, CABLES1, E2F4,
VAPA, EPAS1, CNOT8, BCAT1, ARPC5, GJA5, RHOBTB1, PDP1, ANO6, EFEMP1, CBX5, SULF1, CCL2, P3H3, SVIL, TGFBR2, TXNDC5, RIN2, SMARCC1, CPT1A, TNFRSF10B, CCDC25, ANXA2, MYO1B, TYMS,
A2M, ATP2B4, BMP4, PLXND1, LIPG, NOTCH4, VCAM1, HEG1, GRAP, ROR1, MTR, OGFRL1, SLC44A1, MAOA, DCHS1, GPRC5B, ITPRIPL2, NHSL2, VASH1, AKT3, KDR, AP1G1, NRP2, RMND5A, SLC12A2,
SLC7A7, JAG2, CYTL1, PALD1, NIN, TMEM181, MAPK11, STARD7, IL33, DOCK9, SLC35E1, CDH5, LRATD2, ENC1, CALM1, SLC7A14, ACE, MTUS1, HDGF, STT3A, BZW1, CXCR4, DSE, PCDH12, RAI14,
GTF2I, CTHRC1, EDN1, STAT3, LAMA4, MYO6, RFTN1, SEMA3G, ITPRID2, RGL1, TRIM44, TOR1A, ACLY, ADCY4, TNFSF10, YWHAG, SDC4, TP53, CD34, CAV1, CHST1, DIPK2B, CFAP54, PDGFB, F2RL1,
SCD5, BGN, FABP5P7, DENND11, JPT2, GUCY1A2, TIPE1, BMX, TGFBI, AC011043.1, PPP1R16B, ALDH1A1, RASGRP3, ANKRD28, PDIA3, NBR1, TFPI2, CHSY1, TNFRSF21, EDEM1, FABP5, MYO1D, TPM2, THSD7A, GIMAP8,
FZD4, NUAK1, NYNRIN, S1PR3, GJA4, PTMA, PREX2, SLIT2, EMCN, HGSNAT, CHD3, ATP2A2, PDE1C, ARHGEF17, SIAE, AKAP12, TMX3, YBX1, ALPK3, FAM124B, CLEC1A, TTPAL, CNN2, JUP, KRT7

Down-regulated or lower (250):
IGSF8, PTPMT1, ATP6V0A1, GM2A, PCSK7, REEP2, VEPH1, PLBD2, AKT2, UNC119B, EIF1, GOT2, FUCA2, EIF3I, CYSTM1, HSPA9, POMGNT1, CCDC69, TBC1D2, LPIN2, PITRM1, HPSE, SNCA, RNF7, CALHM5,
MEF2C, POMGNT2, FOSL1, STAG2, GSS, CDCP1, ZSWIM6, TUBB6, OCRL, CEP170, ERG28, AOX1, LAMC2, MIF4GD, GLTP, HPS1, ATP9A, CDKN1A, AP1M1, DISP2, INPP5K, CRELD1, BMP2, MARCHF3, WDR1,
YES1, NAV3, ACTA2, TIPE3, CALU, SLC38A7, NDRG1, PIGS, CAPN2, NPC1, STC1, SYNE1, HEXA, NCR3LG1, SORT1, TSPAN3, PCDH9, SUSD1, RAB5B, HSP90AA1, HS6ST3, COPS7A, VAC14, EPB41L3, GRB14,
RAPGEF5, S100A10, C2CD2, MBTPS1, CD55, CDS2, MANBAL, ITGB3, ZDHHC7, ZNF175, CERS2, TLNRD1, SIDT2, TXNIP, CPQ, PIP4K2A, DNASE2, ENTPD4, CAMK1, MAPKAP1, DOCK10, PSAP, STX16, MFGE8, ATP6V0D1,
SMURF2, USP53, FAM222B, IL13RA2, JAG1, PRSS3, PEA15, ATOSB, MTF1, DUSP1, ZNF185, ATP6V0E1, HSPB8, PTGER4, PMP22, PEDS1, ENTPD6, SH3BP5L, DUSP22, BAK1, FLOT1, NRIP3, MAP1LC3B, ANXA1, SERPINB2,
NGRN, CORO1C, GDI1, PRUNE2, RGMB, LONP1, RNF149, SLC48A1, GALNT11, ZCCHC3, SPTLC2, DLST, PSMD14, NIPAL3, KLC2, PLEKHJ1, TERF2IP, SEMA3C, TMBIM1, CD276, SGPL1, GPRC5A, STK35, CREM, CTSL,
DOCK4, FUCA1, SRPRA, GBA1, PLEKHG4, RAB7A, COMMD3, ALDH4A1, HSPH1, HDDC3, SFXN3, SLC36A1, ZEB2, SH3PXD2A, SUN2, INSYN2B, CFAP298, ELOVL1, SLC12A6, DDX10, DDX3Y, CTNS, CASP4, GALNT12, ATP6V1D,
ANKRD52, S1PR1, PRMT2, SLC25A4, C1orf21, MAN2B1, TMED4, CALM3, RASSF3, ATP6V1E1, CRK, CALCOCO1, CD68, PPFIBP1, ENO2, CYFIP2, BNC1, PLEK2, ACO2, PLEKHB2, MSRB3, SERPINB8, FRMD3, SEMA4F, ZBTB47,
KLF2, HMOX1, ADAMTS1, IPO13, ATP6V0E2, EXT2, QDPR, SEMA3A, PTPN1, RGS5, DUSP5, BANF1, TM7SF3, APEH, HK2, CDH4, MARCHF4, AP3M1, MTRF1L, CERS5, SEMA3F, QSOX1, PDPK1, ADTRP, PEX19,
PFDN1, NAGA, SEMA4B, LPXN, FIG4, PGPEP1, ARHGAP21, DAW1, SPRY2, BRK1, CLU, CANT1, SPNS1, SLC35D4, AXL, NPEPPS, PTPRJ, NR3C2, ITGAX, TJP2, GALNT6, S100A11, LYNX1, E2F7, SERPIND1

Study: GSE102498
